Organism: Homo sapiens
Source: Harmonizome dataset CMAP Signatures of Differentially Expressed Genes for Small Molecules
Set type: small molecule perturbation
Association: gene-small molecule associations by differential expression of gene following small molecule perturbation
Measurement: gene expression by microarray

Increased expression (97):
ALDH4A1 ALPG ARSJ BIN1 BRAF BRME1 C1orf159 CALCR CD53 CDC42EP1 CHD3 CHRM4 CHRNA2 CIZ1 CLIC5 CLTA COPS7B CRY2 CSN2 CTH CYP2A6 DAZAP2 DENND2A DLK2 DRD2
FBLN1 FBXW4 FGA FGFR1 FUBP1 GHRHR GP2 GRK5 GUK1 HIF1AN HMOX2 HOXD9 HTR4 ICOSLG IL16 INO80D INPP5D KLF6 LAIR1 LOC81691 MACROH2A2 MAP2K5 MECP2 MFSD11 MMP27
MTERF4 MUC2 MYO1C MYO9B NELL2 NFATC1 NFATC3 NKX3-1 NPTXR NSD1 NTRK3 NUP205 NXT2 PBX1 PIK3IP1 PKNOX2 PLCD1 PLEKHO2 PPP1R14D PRKG2 PTGDS RALGAPA1 RANBP10 RHAG RIPK2
RNASEH2B RPRD1A RPS6KA4 SAFB SALL2 SH2D1A SH2D2A SIRT6 SLC17A7 SLC23A2 SLIT1 SLN TAF5L TDRKH TEAD3 TMEM97 TNFRSF25 TRAF3IP2 TTR USP24 ZNF117 ZNF669

Decreased expression (99):
- ABHD3 (abhydrolase domain containing 3, phospholipase)
- APLP1 (amyloid beta precursor like protein 1)
- ASH2L (ASH2 like, histone lysine methyltransferase complex subunit)
- BLOC1S1 (biogenesis of lysosomal organelles complex 1 subunit 1)
- C12orf43 (chromosome 12 open reading frame 43)
- C2CD5 (C2 calcium dependent domain containing 5)
- CCNA1 (cyclin A1)
- CEP85 (centrosomal protein 85)
- COBL (cordon-bleu WH2 repeat protein)
- CPTP (ceramide-1-phosphate transfer protein)
- CTDNEP1 (CTD nuclear envelope phosphatase 1)
- CTSF (cathepsin F)
- CYTH2 (cytohesin 2)
- DDX31 (DEAD-box helicase 31)
- DECR2 (2,4-dienoyl-CoA reductase 2)
- DHX8 (DEAH-box helicase 8)
- DNM1 (dynamin 1)
- EPS8L2 (EPS8 signaling adaptor L2)
- ERMP1 (endoplasmic reticulum metallopeptidase 1)
- FCGRT (Fc gamma receptor and transporter)
- FGD6 (FYVE, RhoGEF and PH domain containing 6)
- GALR3 (galanin receptor 3)
- GBA1LP (glucosylceramidase beta 1 like, pseudogene)
- GIT1 (GIT ArfGAP 1)
- GMPPB (GDP-mannose pyrophosphorylase B)
- HEBP1 (heme binding protein 1)
- HEMK2 (HemK methyltransferase 2, ETF1 glutamine and histone H4 lysine)
- HIRIP3 (HIRA interacting protein 3)
- HMGB3P1 (high mobility group box 3 pseudogene 1)
- HSPBAP1 (HSPB1 associated protein 1)
- ILKAP (ILK associated serine/threonine phosphatase)
- IRF2BP1 (interferon regulatory factor 2 binding protein 1)
- IRF9 (interferon regulatory factor 9)
- JAM3 (junctional adhesion molecule 3)
- JRKL (JRK like)
- JUP (junction plakoglobin)
- KLHL26 (kelch like family member 26)
- KMT5A (lysine methyltransferase 5A)
- KRT34 (keratin 34)
- LETMD1 (LETM1 domain containing 1)
- LRPAP1 (LDL receptor related protein associated protein 1)
- MAGOHB (mago homolog B, exon junction complex subunit)
- MAP1S (microtubule associated protein 1S)
- MAP6D1 (MAP6 domain containing 1)
- MFSD12 (major facilitator superfamily domain containing 12)
- MICALL2 (MICAL like 2)
- MINDY3 (MINDY lysine 48 deubiquitinase 3)
- MPV17 (mitochondrial inner membrane protein MPV17)
- MRPS15 (mitochondrial ribosomal protein S15)
- MRPS27 (mitochondrial ribosomal protein S27)
- NAGPA (N-acetylglucosamine-1-phosphodiester alpha-N-acetylglucosaminidase)
- NHEJ1 (non-homologous end joining factor 1)
- NPDC1 (neural proliferation, differentiation and control 1)
- NUP93 (nucleoporin 93)
- PAAF1 (proteasomal ATPase associated factor 1)
- PADI1 (peptidyl arginine deiminase 1)
- PAK1IP1 (PAK1 interacting protein 1)
- PIGN (phosphatidylinositol glycan anchor biosynthesis class N)
- PKD2 (polycystin 2, transient receptor potential cation channel)
- PPDPF (pancreatic progenitor cell differentiation and proliferation factor)
- PPM1G (protein phosphatase, Mg2+/Mn2+ dependent 1G)
- PUS7L (pseudouridine synthase 7 like)
- PYGB (glycogen phosphorylase B)
- RBBP5 (RB binding protein 5, histone lysine methyltransferase complex subunit)
- RIC8A (RIC8 guanine nucleotide exchange factor A)
- RIPK1 (receptor interacting serine/threonine kinase 1)
- RPP25 (ribonuclease P/MRP subunit p25)
- RPS21 (ribosomal protein S21)
- SAP30L (SAP30 like)
- SERTAD3 (SERTA domain containing 3)
- SH3GL1 (SH3 domain containing GRB2 like 1, endophilin A2)
- SLC30A1 (solute carrier family 30 member 1)
- SLC35E3 (solute carrier family 35 member E3)
- SLC38A12 (solute carrier family 38 member 12)
- SNX17 (sorting nexin 17)
- ST3GAL5 (ST3 beta-galactoside alpha-2,3-sialyltransferase 5)
- STRN4 (striatin 4)
- STX10 (syntaxin 10)
- TAP1 (transporter 1, ATP binding cassette subfamily B member)
- TCIRG1 (T cell immune regulator 1, ATPase H+ transporting V0 subunit a3)
- TCTN2 (tectonic family member 2)
- TEAD1 (TEA domain transcription factor 1)
- TFAP4 (transcription factor AP-4)
- THAP11 (THAP domain containing 11)
- TIMP2 (TIMP metallopeptidase inhibitor 2)
- TINF2 (TERF1 interacting nuclear factor 2)
- TNNT1 (troponin T1, slow skeletal type)
- TRIM8 (tripartite motif containing 8)
- TWSG1 (twisted gastrulation BMP signaling modulator 1)
- UBIAD1 (UbiA prenyltransferase domain containing 1)
- UGGT2 (UDP-glucose glycoprotein glucosyltransferase 2)
- WDR13 (WD repeat domain 13)
- WRN (WRN RecQ like helicase)
- WWC2 (WW and C2 domain containing 2)
- ZFP36 (ZFP36 zinc finger CCCH-type)
- ZIM2 (zinc finger imprinted 2)
- ZNF14 (zinc finger protein 14)
- ZNF358 (zinc finger protein 358)
- ZNF532 (zinc finger protein 532)

Gene list: josamycin-1950
